Gene list: IL27RA
Species: Homo sapiens
Database: Harmonizome dataset LINCS L1000 CMAP CRISPR Knockout Consensus Signatures
Description: interleukin 27 receptor, alpha. In mice, CD4+ helper T-cells differentiate into type 1 (Th1) cells, which are critical for cell-mediated immunity, predominantly under the influence of IL12. Also, IL4 influences their differentiation into type 2 (Th2) cells, which are critical for most antibody responses. Mice deficient in these cytokines, their receptors, or associated transcription factors have impaired, but are not absent of, Th1 or Th2 immune responses. This gene encodes a protein which is similar to the mouse T-cell cytokine receptor Tccr at the amino acid level, and is predicted to be a glycosylated transmembrane protein. [provided by RefSeq, Jul 2008] (NCBI Entrez Gene Database, 9466)
Link: https://ncbi.nlm.nih.gov/gene/9466
Set type: gene perturbation
Association: gene-gene associations by differential expression of gene A following perturbation of gene B
Measurement: gene expression by L1000 assay

Increased expression (249):
GNAS, XIC, TM4SF1, S100A10, S100P, ANXA1, TACSTD2, S100A8, IGFBP2, SMC1A, FABP4, RRS1, MGP, PEG10, CSGALNACT1, EMP1, DHRS2, LTF, MECOM, ANXA3, TSPAN8, PIGP, KRT13, FABP5, PLCB1,
GPRC5A, FOLR1, MFAP5, EFEMP1, GABRP, ASAP2, IL1B, RGCC, FOXG1, CD55, GOLGA8A, KRT15, LPAR6, ARHGEF3, MUC16, LY96, CFI, TMEM243, TPD52L1, POLR2I, TGFA, ITGA6, SORL1, ALDH1A1, NELL1,
MAGEA3, TGFBR2, IL1R2, IFT57, SGCE, CLIC5, FGFBP1, SPOCK2, FABP7, ADH1B, DENND1B, SQLE, TPM4, HACD3, RNF7, ISG20, KRT19, PHLDA1, MAGEA12, SLC6A14, SST, LCN2, DUSP11, JAG1, RAB5C,
IL27RA, F2RL1, NCK1, UCP2, TMEM100, TAC1, S100A11, RPP38, PCP4, TNNC1, SULT1A1, GALNT3, TMPRSS4, SLPI, KDM6A, LGR5, CSRP3, WFDC2, CSTA, CRK, CLEC2B, ID3, FMOD, CHD7, GGH,
SULT1A2, MMP7, LMO2, GTF2H5, ATAD2, PSCA, PLN, FRZB, ALDH3A1, ARPC3, SPTSSA, CES1, GIMAP6, FXYD3, MSMO1, VSIG4, MPO, COX17, MARCO, CALB1, SLC35G2, E2F5, C1QB, TSPAN7, NRN1,
PYCARD, ID2, MDK, BMP7, SLC5A6, TSPAN6, IFITM3, ANXA11, AREG, GTF2A2, ARHGDIB, HACD1, DYNLT1, SLC2A5, SINHCAF, CLDND1, SLN, FHL1, SSBP1, PEG3, NDFIP1, APOBEC3G, NMD3, PALLD, RAB2A,
PRNP, TCEAL2, CP, HSPE1, LYZ, CFAP20, S100A9, CORO1A, CYP1A1, GCNT3, ID1, USP13, CRABP1, PLS3, CD59, TPRKB, CEMIP, MRPL33, UXS1, IARS2, RNF6, SLBP, HTRA1, LZTS3, ARG2,
CD27, ARMC1, HSPG2, SOBP, ME2, BTG3, REEP5, ALB, RPL26L1, NFATC3, TIMM9, EVI2A, CYB5R4, CDKN1A, KRCC1, YIPF5, SGK1, NT5E, SERPINA3, MBD2, FOXO1, UBE2A, HHEX, RBMS1, DCK,
GRK5, MOB4, MTX2, NPM1, RNASE1, C1QA, EAPP, NCAM1, CAVIN2, GNLY, CALCRL, TPPP3, TPTE, CPE, ODC1, POLR2K, IL2RG, ODAM, MAD2L1, FDX1, RAB9A, DERL1, HDGFL3, ACTA2, MRPL40,
MRPL13, CIAO2B, CD200, RAB33A, ATG5, PRTN3, KLRB1, EIF2S3, IFT25, CANX, CREG1, CRABP2, LYRM2, POU4F1, MYL12B, RAB1A, ORMDL2, CXCL8, AKR1B10, HDDC2, HSBP1, CSTB, RNASET2, RSL24D1

Decreased expression (250):
RPS4Y1, KDM5D, EIF1AY, MAP7, SSBP2, DNAJA3, SCGB2A2, SCGB1D2, GJA1, WDR7, HAL, ATP6V1D, DDX3Y, GAL, SPON2, TTC39A, GAS1, GNAI1, NPR3, KRT1, IFI6, SLC6A8, PIP, AKR7A2, TXLNA,
FASN, ENPP1, CA2, IMPA2, SLC27A2, SRC, TWIST1, MCOLN1, PGAM1, MLPH, NAV3, IGF1, RAPSN, ABCC4, HELLS, CD36, TRIP6, MTCL1, RRAGA, TMEM47, LORICRIN, KIAA0930, KRT2, VNN1, DSC1,
UGCG, KANK2, PXDN, ANO10, PBX3, PRPF4, CCNF, AHNAK2, SIDT2, MMP1, NOTCH2NLA, USP9Y, RXRA, PDZK1, NTS, GALNT11, PBX1, VEGFA, DEGS1, ELOVL5, AKR7A3, NFAT5, TBX3, CDKN2C, OXTR,
CDCA4, AQP1, ADCY1, BICC1, UBR4, DAPK1, FADS1, NFIB, DNMT3B, CX3CR1, PLEKHA5, NOTCH2, ZNF264, CHKB, SLCO4C1, SERPINB4, PACSIN2, TUBB2A, SLC44A4, KPNA6, CD81, DNAJC12, LTBP2, UROD, SLC3A1,
RAB3B, THY1, ZBTB20, VWA5A, HMG20B, SEMA5A, CXCL13, NEFH, MBD1, PAPSS2, SERPINI1, TYRP1, CTBP2, LPAR1, IDO1, RAB38, CDSN, FXYD2, EVA1B, SELENOP, FGFR1, CXCL14, MAP3K5, NANOG, SMARCA4,
EIF5A, LIN28A, ARG1, PAIP2B, QKI, SLC29A1, CYP26B1, PTPRD, CPB1, SOX9, EPPK1, FMO1, TGFB3, TMSB15A, SQOR, PAEP, FAM30A, GUCY1A1, ZW10, MAPT, CST6, PTP4A2, ZBTB18, REEP1, AGTR1,
DSG1, SERPINE2, FBP1, HSPB8, AKR1B1, VPS41, GLDC, BRD3, RGL1, ABCF1, TTTY15, VCAM1, GMPR, KDSR, FSTL1, PLCB3, GNG12, RET, DDAH1, KIF1B, LIG1, MCM5, WIPI2, EPB41L3, CRAT,
LRP2, SLC17A1, GSTM3, MLLT3, RAB8A, CANT1, HNRNPL, QDPR, FOXJ3, GULP1, CNPY3, GPC4, PLAGL1, AKAP7, PYGB, APOD, FYCO1, TMEM45A, TYR, SLC25A37, DAAM2, PMEL, DAB2, TFF3, TYMP,
LSM4, NQO2, LOXL1, GLA, NAV2, SAMM50, ECHS1, OLFM1, LCE2B, ZC3H4, FBLN2, GLUD1, ARHGEF10, FOXF1, CPS1, ACTR1A, CYP3A5, SCUBE2, INSR, FANCG, TOX3, ECI2, BCAT2, ALDH8A1, MOCOS,
PTEN, TMEM63A, DUSP5, FBN2, RND3, FAXDC2, AFF1, ACADVL, SLIT2, ZSCAN18, CGA, KCNE4, TSPO, COL7A1, INTS1, IRX5, TIMM22, ATP2B4, KCND3, NRIP3, SAFB2, EFNB2, EPHX3, PLAAT3, PEX6
